Organism: Mus musculus
Source: Enrichr library RNAseq Automatic GEO Signatures Mouse
Set type: genes differentially expressed between conditions of a GEO RNA-seq study

Up-regulated or higher (250):
Ndrg3 Me2 Ttyh3 Tmem64 Tdrp Cdkn2d Plcxd2 Ndrg1 Ms4a6b Kbtbd11 Klhl6 Mxd1 Igsf3 Selp St8sia6 Rasa3 Itgb3 Bach2 Ski Sox4 Foxo1 Ifngr2 Afap1 Bin2 Gpr146
Sema4a Xntrpc Lrrc8c Dag1 Sptbn1 Cytip Tex30 Rasgrp2 Klhdc1 Ptpra Eno3 Anp32a Hmgcs1 Nsg2 Samhd1 Hsdl2 Pag1 Adcy6 Ldlr Lrrc8a Ahcyl2 Dgkd Gramd4 Maml1 Ndrg2
Gm4956 Grifin Slc17a9 Stk26 Zfp354c Gm4202 Gabrr2 Gm14434 Cnn3 Ets2 Ifi206 Dnah8 Ncoa4-ps Foxk1 Idi1-ps1 Pakap Lad1 Tmem121b Osm Ikzf1 Map3k8 Trat1 Igfbp4 Idi1 Il4ra
Ncoa7 Crlf3 Pdlim1 Timeless Ugcg Gpr83 Gm3788 Mapk11 Tubb2a Xxylt1 Gm29609 Mmp15 Arhgef18 Rras2 G0s2 Phf11c Ifit3b Sbk1 Usp28 Rasgrp1 Gm10163 Bcl2l11 Treml2 Ecm1 Pik3ip1
Chchd10 Eeig1 Ablim1 Oas2 Ppp1r13b Aven Npc2 Ifit3 Trak1 Satb1 Trib2 Gm14586 Atp1b3 Rab3ip Stt3b Il6st RP24-545I11.1 Add1 Flt3l Itga6 Vipr1 Zfp1001 Als2cl Tmem71 Gata1
Ctsw Pitpnc1 Cavin1 Oasl1 Nipal1 Rpl18-ps2 Rgcc Arl4c Stk38 Slfn1 Casp8 Hsdl1 Gm5511 Il17ra Stra6 Sptan1 Ifit1 Cyp2d22 Prkd3 Gm14125 Ptgir Wnt3 1700025G04Rik Bambi-ps1 Il6ra
Galnt10 Tcf7 Impdh1 Tet3 Pecam1 Msn Trdv2-2 Rap2b Cybrd1 Cldn10 Rnf144a Tgfbr3 Pyroxd2 Ggt1 Usp18 Rcn1 Usp22 Igf2r Sorcs2 Drc1 Brme1 Vps37b Fas Dnajb6-ps Add3
Lef1 Itih5 Fam78a Frmd6 Dusp10 Gsto1 Tmem108 Irf6 Sqle Dnajc6 Zfp1002 Anxa11 Tob1 Klf7 Ccnd2 Ampd1 Gm11346 Plec Acvrl1 Trpm1 Ets1 Gstk1 Sh3bp5 Kif21b Ripor2
Actn1 Smc6 S1pr1 Cast Bicdl1 Ly6c1 Myo6 Hmgn1 Mmp11 Sesn1 Tes3-ps Mgst3 Kcnh3 Slc35d1 Mtss1 Tspan9 Mbnl3 Ifit1bl1 Klf13 Snx4 Foxn3 Spice1 Txk Cd19 Nacc2
Klf2 Gm15500 Dapl1 Amigo2 Mcl1 Fam89a Itm2a Ms4a4c Sfmbt2 Sell Dapk1 Acss2 Ms4a4b Gsta4 Cox7a2l Sp100 Lypd6b Ccr7 AIM1 Fntb Tubb2b Tet1 Rasl11b Arhgap20 Mtmr3

Down-regulated or lower (249):
2610042L04Rik, Abcb1a, Abhd15, Adam11, Ak8, Alox5ap, Ang, Ano7, Arhgef10l, Arnt2, Arrdc4, Art3, Asb2, Atp1a3, Atp2b4, Atp6v0d2, Atp9a, Axl, B3galt5, B3gnt8, B4galnt4, Bcl11a, Bicd1, Bmp7, Btbd16,
Btbd3, Ca2, Cacna1d, Cacna1e, Casp1, Cav2, Ccl20, Ccl4, Ccl5, Ccr5, Ccr6, Cd180, Cd209d, Cd22, Cd300c, Cd38, Cd74, Cd82, Cd83, Cdcp1, Cdh5, Cds1, Ces2c, Ces2d-ps, Chdh,
Clec10a, Col1a2, Coro2b, Cox6a2, Cpne7, Csf1, Csf2rb, Ctla2a, Ctnnd2, Ctsb, Ctsh, Ctsz, Cxcl10, Cxcr3, Cxcr5, Cxcr6, Cxxc5, Cybb, Cyfip1, Cyp1a1, Cyp4f16, D830030K20Rik, Dnase1l3, Dram1, Dscam,
Dst, Dusp9, Duxbl1, Dynlt2b, Elapor1, Eng, Nbl1, Fads2, Fads3, Fbxl13, Fgl2, Gab2, Gabarapl1, Gal, Gapt, Gdpd5, Gm10409, Gm26920, Gm2956, Gm3020, Gm3164, Gm3252, Gm3488, Gm3667, Gm4366,
Gm5796, Gm8050, Gm8281, Gnaq, Gp2, Gpm6b, Gpr35, Gpr45, Gpr55, Gprasp2, Gria3, Grn, H2-Aa, H2-Ab1, H2-DMb2, Havcr1, Havcr2, Hip1, Hoxa7, Hpse, Hs3st1, Icam1, Id2, Ifitm1, Ifng,
Ighg3, Ighj1, Ikbip, Il10ra, Il17re, Il1rn, Il4i1, Irf5, Irf8, Itgax, Itgb8, Itpripl2, Jag1, Kdr, Klk1, Klk1b27, Klra17, Klrb1b, Klrb1c, Krt83, Lgalsl, Lilrb4a, Lilrb4b, Lrrk1, Ly6c2,
Ly6d, Maf, Mageh1, Map2, Marchf3, Matk, Mid2, Mmp25, Mmp9, Mreg, Mtcl2, Myh13, Myo3b, Mzb1, Naip2, Naip5, Napsa, Nav2, Nr1d1, Nr3c2, Nt5e, Obscn, Padi2, Paqr5, Pcdhga4,
Pcdhga7, Pdgfa, Pdia5, Pdzd4, Pear1, Pir, Plac8, Plaur, Plcb4, Pld4, Plek, Plekhf1, Plekho1, Pltp, Pnck, Podnl1, Pon3, Ppfibp2, Prss30, Ptafr, Ptger2, Ptpn13, Ptpro, Pvrig, Rab43,
Rai2, Renbp, Rin2, Rnase4, Rnf43, Rogdi, Runx2, Scart2, Scn3a, Sdcbp2, Sema4c, Serinc2, Serpina3f, Serpina3g, Serpinb1a, Setbp1, Spp1, Sh2b2, Shtn1, Siglech, Slamf9, Slc41a2, Lat2, Slc9a9, Smim3,
Sp140l1, Spi1, Srgap3, Stra6l, Susd4, Syngr2, Tcstv6a, Tcstv6b, Tdpoz8, Tenm4, Tlcd2, Tmem176a, Tmem176b, Tmem231, Tnfsf13b, Tnfsf14, Tspan3, Tspan31, Ttn, Unc93b1, Wfs1, Zbed6, Zc3h12c, Zfp704

Gene set: Graded Foxo1 Differentiates Spontaenous GSE74957 1
Study: GSE74957
